# Tofacitinib_NCI-H23

Organism: Homo sapiens
Source: Harmonizome dataset Tahoe Therapeutics Tahoe 100M Perturbation Atlas
Set type: drug perturbation
Association: gene-drug perturbation associations by differential expression of gene following drug perturbation
Measurement: gene expression by RNA-seq

Tofacitinib perturbation in NCI-H23 cell line (Tahoe Therapeutics)

Increased expression (100):
- HSP90AA1 (heat shock protein 90 alpha family class A member 1)
- TXNRD1 (thioredoxin reductase 1)
- ITGB1 (integrin subunit beta 1)
- YBX3 (Y-box binding protein 3)
- VCL (vinculin)
- SEMA3C (semaphorin 3C)
- IMMP2L (inner mitochondrial membrane peptidase subunit 2)
- HERC4 (HECT and RLD domain containing E3 ubiquitin protein ligase 4)
- PDE4D (phosphodiesterase 4D)
- TPI1 (triosephosphate isomerase 1)
- TFPI2 (tissue factor pathway inhibitor 2)
- ATP1B3 (ATPase Na+/K+ transporting subunit beta 3)
- KPNA4 (karyopherin subunit alpha 4)
- SYNE2 (spectrin repeat containing nuclear envelope protein 2)
- TRIO (trio Rho guanine nucleotide exchange factor)
- ELL2 (elongation factor for RNA polymerase II 2)
- HNRNPA2B1 (heterogeneous nuclear ribonucleoprotein A2/B1)
- RAD51B (RAD51 paralog B)
- DOCK5 (dedicator of cytokinesis 5)
- SMURF2 (SMAD specific E3 ubiquitin protein ligase 2)
- TAS2R14 (taste 2 receptor member 14)
- ZFAND3 (zinc finger AN1-type containing 3)
- ZSWIM6 (zinc finger SWIM-type containing 6)
- PDLIM5 (PDZ and LIM domain 5)
- VIM (vimentin)
- SPRED2 (sprouty related EVH1 domain containing 2)
- PHLDB2 (pleckstrin homology like domain family B member 2)
- HSP90AB1 (heat shock protein 90 alpha family class B member 1)
- NR4A3 (nuclear receptor subfamily 4 group A member 3)
- EXOC4 (exocyst complex component 4)
- WWOX (WW domain containing oxidoreductase)
- CDK17 (cyclin dependent kinase 17)
- SMYD3 (SET and MYND domain containing 3)
- PRKDC (protein kinase, DNA-activated, catalytic subunit)
- VMP1 (vacuole membrane protein 1)
- DDX5 (DEAD-box helicase 5)
- HOMER1 (homer scaffold protein 1)
- PUM1 (pumilio RNA binding family member 1)
- KLF7 (KLF transcription factor 7)
- SLC38A2 (solute carrier family 38 member 2)
- PRELID2 (PRELI domain containing 2)
- CRIM1 (cysteine rich transmembrane BMP regulator 1)
- CALD1 (caldesmon 1)
- ATP2B1 (ATPase plasma membrane Ca2+ transporting 1)
- BMP5 (bone morphogenetic protein 5)
- MARCHF4 (membrane associated ring-CH-type finger 4)
- KCNQ5 (potassium voltage-gated channel subfamily Q member 5)
- CLTC (clathrin heavy chain)
- ANO6 (anoctamin 6)
- RBM39 (RNA binding motif protein 39)
- EXT1 (exostosin glycosyltransferase 1)
- ITGA2 (integrin subunit alpha 2)
- GRAMD1B (GRAM domain containing 1B)
- TEAD1 (TEA domain transcription factor 1)
- ADGRG6 (adhesion G protein-coupled receptor G6)
- ZNF644 (zinc finger protein 644)
- RIMS2 (regulating synaptic membrane exocytosis 2)
- SMC4 (structural maintenance of chromosomes 4)
- DIAPH3 (diaphanous related formin 3)
- COL4A5 (collagen type IV alpha 5 chain)
- JMJD1C (jumonji domain containing 1C)
- NR4A2 (nuclear receptor subfamily 4 group A member 2)
- NHS (NHS actin remodeling regulator)
- WDPCP (WD repeat containing planar cell polarity effector)
- GPHN (gephyrin)
- EIF4A1 (eukaryotic translation initiation factor 4A1)
- DSCAM (DS cell adhesion molecule)
- REL (REL proto-oncogene, NF-kB subunit)
- HIVEP2 (HIVEP zinc finger 2)
- GSK3B (glycogen synthase kinase 3 beta)
- PLCB4 (phospholipase C beta 4)
- LOC102724023 (glutamine amidotransferase class 1 domain containing 3B)
- ACTR3 (actin related protein 3)
- STC1 (stanniocalcin 1)
- XRCC5 (X-ray repair cross complementing 5)
- NIPBL (NIPBL cohesin loading factor)
- SERBP1 (SERPINE1 mRNA binding protein 1)
- HNRNPM (heterogeneous nuclear ribonucleoprotein M)
- EIF4G3 (eukaryotic translation initiation factor 4 gamma 3)
- NF1 (neurofibromin 1)
- ANKRD12 (ankyrin repeat domain 12)
- PTPN12 (protein tyrosine phosphatase non-receptor type 12)
- TM4SF1 (transmembrane 4 L six family member 1)
- SDK1 (sidekick cell adhesion molecule 1)
- NPM1 (nucleophosmin 1)
- MYL12B (myosin light chain 12B)
- NR4A1 (nuclear receptor subfamily 4 group A member 1)
- ANKRD36 (ankyrin repeat domain 36)
- PPM1L (protein phosphatase, Mg2+/Mn2+ dependent 1L)
- CCDC91 (coiled-coil domain containing 91)
- PMEPA1 (prostate transmembrane protein, androgen induced 1)
- HUWE1 (HECT, UBA and WWE domain containing E3 ubiquitin protein ligase 1)
- DNAH14 (dynein axonemal heavy chain 14)
- CBX3 (chromobox 3)
- SMCHD1 (structural maintenance of chromosomes flexible hinge domain containing 1)
- MYPN (myopalladin)
- CDKAL1 (CDKAL1 threonylcarbamoyladenosine tRNA methylthiotransferase)
- SON (SON DNA and RNA binding protein)
- ATXN1 (ataxin 1)
- TOP2A (DNA topoisomerase II alpha)

Decreased expression (100):
- AKAP12 (A-kinase anchoring protein 12)
- GAPDH (glyceraldehyde-3-phosphate dehydrogenase)
- RPS27 (ribosomal protein S27)
- ERO1A (endoplasmic reticulum oxidoreductase 1 alpha)
- HSPA5 (heat shock protein family A (Hsp70) member 5)
- SCD (stearoyl-CoA desaturase)
- RPL35A (ribosomal protein L35a)
- RPL37A (ribosomal protein L37a)
- RPS8 (ribosomal protein S8)
- HLA-B (major histocompatibility complex, class I, B)
- IFI6 (interferon alpha inducible protein 6)
- HSP90B1 (heat shock protein 90 beta family member 1)
- RPL37 (ribosomal protein L37)
- RPS19 (ribosomal protein S19)
- PTMA (prothymosin alpha)
- RPS29 (ribosomal protein S29)
- RPS27A (ribosomal protein S27a)
- MTHFD1L (methylenetetrahydrofolate dehydrogenase (NADP+ dependent) 1 like)
- RPL31 (ribosomal protein L31)
- KTN1 (kinectin 1)
- RPS3 (ribosomal protein S3)
- TPM2 (tropomyosin 2)
- RPS6 (ribosomal protein S6)
- EIF2AK2 (eukaryotic translation initiation factor 2 alpha kinase 2)
- ZCCHC7 (zinc finger CCHC-type containing 7)
- RPL26 (ribosomal protein L26)
- EEF2 (eukaryotic translation elongation factor 2)
- RPS10 (ribosomal protein S10)
- RPL23 (ribosomal protein L23)
- GFPT1 (glutamine--fructose-6-phosphate transaminase 1)
- CANX (calnexin)
- RPL8 (ribosomal protein L8)
- RPL36 (ribosomal protein L36)
- EEF1G (eukaryotic translation elongation factor 1 gamma)
- PDIA3 (protein disulfide isomerase family A member 3)
- RPL34 (ribosomal protein L34)
- ADAR (adenosine deaminase RNA specific)
- GOLGB1 (golgin B1)
- RPS25 (ribosomal protein S25)
- RPLP1 (ribosomal protein lateral stalk subunit P1)
- SLC2A3 (solute carrier family 2 member 3)
- ASH1L (ASH1 like histone lysine methyltransferase)
- HM13 (histocompatibility minor 13)
- RPS23 (ribosomal protein S23)
- RPLP2 (ribosomal protein lateral stalk subunit P2)
- RPL38 (ribosomal protein L38)
- RPL13A (ribosomal protein L13a)
- P4HB (prolyl 4-hydroxylase subunit beta)
- RPS17 (ribosomal protein S17)
- PYGL (glycogen phosphorylase L)
- RSF1 (remodeling and spacing factor 1)
- P4HA1 (prolyl 4-hydroxylase subunit alpha 1)
- RPS20 (ribosomal protein S20)
- PPDPF (pancreatic progenitor cell differentiation and proliferation factor)
- S100A10 (S100 calcium binding protein A10)
- GOLGA4 (golgin A4)
- RSL1D1 (ribosomal L1 domain containing 1)
- PDIA6 (protein disulfide isomerase family A member 6)
- UBE2H (ubiquitin conjugating enzyme E2 H)
- RPL5 (ribosomal protein L5)
- RPS15 (ribosomal protein S15)
- MAP4 (microtubule associated protein 4)
- STAT1 (signal transducer and activator of transcription 1)
- ANKRD11 (ankyrin repeat domain 11)
- EIF1 (eukaryotic translation initiation factor 1)
- GNAS (GNAS complex locus)
- AKAP9 (A-kinase anchoring protein 9)
- KDM2A (lysine demethylase 2A)
- RPL32 (ribosomal protein L32)
- EEF1A1 (eukaryotic translation elongation factor 1 alpha 1)
- RPL4 (ribosomal protein L4)
- NUFIP2 (nuclear FMR1 interacting protein 2)
- HYOU1 (hypoxia up-regulated 1)
- RPS14 (ribosomal protein S14)
- TMEM165 (transmembrane protein 165)
- RPS13 (ribosomal protein S13)
- RAB6A (RAB6A, member RAS oncogene family)
- TAPBP (TAP binding protein)
- HLA-A (major histocompatibility complex, class I, A)
- ERRFI1 (ERBB receptor feedback inhibitor 1)
- RPL11 (ribosomal protein L11)
- RPL36A (ribosomal protein L36a)
- PITPNC1 (phosphatidylinositol transfer protein cytoplasmic 1)
- FTH1 (ferritin heavy chain 1)
- SENP6 (SUMO specific peptidase 6)
- HDGF (heparin binding growth factor)
- MAP1LC3B (microtubule associated protein 1 light chain 3 beta)
- ITPR2 (inositol 1,4,5-trisphosphate receptor type 2)
- AFF3 (ALF transcription elongation factor 3)
- RPL19 (ribosomal protein L19)
- CUX1 (cut like homeobox 1)
- FLOT1 (flotillin 1)
- TCEAL4 (transcription elongation factor A like 4)
- RACK1 (receptor for activated C kinase 1)
- TRIM56 (tripartite motif containing 56)
- EIF3A (eukaryotic translation initiation factor 3 subunit A)
- AHNAK (AHNAK nucleoprotein)
- RPL9 (ribosomal protein L9)
- RPS21 (ribosomal protein S21)
- IGF2 (insulin like growth factor 2)
